Organism: Mus musculus
Source: Enrichr library RNAseq Automatic GEO Signatures Mouse
Set type: genes differentially expressed between conditions of a GEO RNA-seq study

Up-regulated or higher (250):
2700049A03Rik, Abca1, AC139131.1, AC149090.1, Acot1, Acss3, Acvr1b, Add3, Adrb2, Alcam, Alox15, Alpk2, Angpt2, Angptl4, Ankrd34c, Anks1b, Apc2, Aplnr, Apol10b, Arhgef15, Aspa, Atf7ip, Axin2, Bbs10, BC064078,
Bhlhe41, Bod1l, Ca8, Cbx3-ps7, Cc2d2a, Ccbe1, Ccdc181, Ccdc81, Ccdc83, Cd109, Cdh10, Cdh22, Cdk5r1, Cecr2, Celf5, Ces1d, Cfap263, Cfap69, Cgn, Cibar2, Col2a1, Col4a6, Col6a5, Cp, Cpne7,
Crebrf, Cspp1, Csrnp3, Cxcr4, Cxcr6, Cxxc4, Cyp2j9, D430019H16Rik, Dact1, Dbpht2, Ddit4l, Ddx60, Dennd2a, Dnaaf4, Dnai4, Dtx3l, Dzip3, Eps8l1, Erich3, Ermn, Etnppl, Fbxo32, Fgf11, Filip1, Flrt1,
Fras1, Gbp6, Gbp7, Gbp9, Gm11868, Gm12435, Gm13142, Gm13534, GM15662, Gm3257, Gm3375, Gm3973, Gm4767, Gm4956, Gm5828, Gm6293, Gm9797, Gmnc, Gng2, Gnpda2, Gpr75, Grm8, Gucy1a1, H4c16, Hacl1,
Hal, Hecw1, Herc6, Hmgn2, Id4, Ift88, Il17rd, Il6ra, Irgm2, Jhy, Kalrn, Kcnh3, Kcnj9, Kcnmb2, Kcnn3, Kit, Klf11, Klhl24, Klhl41, Klhl5, Krt26, L3mbtl3, Lars2, Ldb2, Lgr5,
Lin28b, Lpcat1, Lrrc18, Lrrc4c, Map7d2, Mbd5, Megf10, Megf6, Meox1, Mfap1a, Mobp, Msh2, Mtrnr2l7, Mycn, Myo7b, Nabp1, Ndst3, Nedd1, Neurl1b, Nkx2-4, Nr3c2, Nwd1, Oas1c, Oprl1, Pak5,
Paqr7, Parp14, Parp9, Pcdh12, Pcdh17, Pcmtd2, Pcnt, Pcp4l1, Pgap1, Phactr2, Pik3cg, Pik3ip1, Plch1, Plp1, Pot1a, Pou2f1, Ppp1r17, Prkg2, Ptpro, Ptprr, Ptprt, Rab19, Rab36, Rab8b, Rap1gap2,
Rbm38, Rc3h1, Rest, Rfx3, Rgs8, Cck, Rnf133, Rpgrip1l, Rph3a, Rps6ka5, Rsf1, Rslcan18, Saxo6, Scn9a, Scube1, Serpinb9, Sertad4b, Sertm1, Sfrp5, Slamf1, Slc35f4, Slc44a5, Slc5a8, Slf2, Snai2,
Socs4, Sorbs2, Sorcs3, Spata13, Srr, Ssbp2, Sstr1, Sstr3, Star, Stxbp4, Susd5, Syn2, Syne2, Tet1, Tfdp2, Timeless, Tmc3, Tmem140, Tmem154, Tmie, Tnfsf10, Tox, Trank1, Trim12c, Trim21,
Trim59, Trp53inp1, Tspan2, Ttc39d, Tub, Ucma, Vangl2, Vps13a, Wdfy1, Wdr19, Wdr35, Wdr49, Wnt3, Ypel1, Ypel5, Ythdc2, Zfp36l2, Zfp433, Zfp474, Zfp607b, Zfp781a, Zfp781b, Zfp945, Zfp991, Zgrf1

Down-regulated or lower (250):
Mphosph6, Tmem198, Gpr135, Rcn3, Apold1, Copz2, Ccdc6, Cpz, Tubb6, Nans, Pex39, Gmppb, Serp1, Csdc2, GM28046, Alg5, Slc35c1, P4ha2, Gpr180, Rhbdl3, Khdrbs3, Tmem263, Chac1, Gdf15, Prss28,
Gm7993, Fam114a1, Jpt2, Tbc1d8b, Gm12191, Uap1, B3gnt9, Sec22b, Sec31a, P3h4, Cdr2l, Ago2, Cidea, Arfgap3, Tes, Rpl34-ps1, Atp5f1d, Kcnk1, Plpp5, Chpf2, Perm1, Srrm4, Ift56, Slc35a2, Oxtr,
Sec13, Pycr1, Slc26a2, Phlpp1, Txndc5, Srprb, Urb2, Yif1a, Gnat2, Rpl35a-ps2, Copb2, AK157302, Unc5b, Lmna, Mmp23, Arf4, Slc39a14, Mthfd2, Sra1, Acbd3, Gls2, Izumo4, AI593442, Tlcd2, Selenos,
Gm8783, Ddit3, Kdelr1, Gorasp2, Gm10243, Selenoi, Tmem97, Entpd4b, Tdg-ps2, Slc6a17, Ttc39c, Kdelr2, Tmem254, Trib3, Sec61a1, Fkbp14, Tnfrsf23, Morc4, Gorab, Gm16867, Bcl3, Mrpl17, Cmas, Lrrc59, Slc1a7,
Chsy3, Tmem163, Syt7, Fam98a, Ryr3, Gpx3, Hdhd3, Ndel1, Rusc1, Cdr2, Lrrc1, Tsr1, Pnpo, Cabp1, Rasgrp1, Ckap4, Gm6166, Hdlbp, Vkorc1, Slc41a2, Tapbpl, Kpna2rt, Xpot, Pprc1, Surf4,
Npepl1, Prlr, Gm8206, Armh4, Psat1, Serpinb11, Arfgap1, Nt5dc3, Slc16a1, 1700001F09Rik, Fkbp9, Yipf5, Prorsd1, Bdnf, Atf4, Gm5587, Gpr153, Eif2ak3, Golt1b, Amigo3, Myo1d, Asns, Plcxd1, Pgghg, Slc38a1,
Tvp23b, Gfpt1, Camk2n2, Gna14, Hsd3b7, Lcn2, Timm23, Sec23ip, Polr3d, Rpl35a-ps6, Otud7a, Pla2g12a, Ano7, Gga2, Ece2, Mt3, Slc35g2, Tuba1c, Gm10182, Gm20547, Tars1, Dusp14, Spryd3, Myo1c, Fkbp11,
Il16, Hk2, Rpl35a-ps4, Mogs, Plac9, Cog6, Spty2d1, Fam13c, Ung, Pdxdc1, Golga3, Scn1b, Copg1, Stx5a, Ufsp2, Gm4366, Tbrg1, Ikbip, Gale, Gm15801, Efna1, Col19a1, Gars1, Cgref1, Alkbh1,
Bet1l, Rpl29, Gnl3, Zdbf2, Ift20, Pofut2, Shmt2, Zfp9, Nkain1, Six5, Trp53i13, Sar1a, Dnajc25, Eprs1, Adm2, Srm, Amt, Skic3, Tinf2, Slc7a1, Slc35e1, Tmc6, Rhd, Pygm, Stbd1,
Ostc, Pgm3, Nrip3, Maged2, Slc38a10, Entpd4, Kif18a, Rpl35a-ps3, Cebpb, Syt4, Aldh1l2, Sec24d, Aldh18a1, Mageh1, Gm7658, Prrc1, Slc2a13, Stt3a, Trmt61a, Slc17a9, Ppan, Dap, Tbl2, Tceal8, Nfil3

Set: Cell-Autonomous Enhancement Secretory Il GSE132322 3
Study: GSE132322
